# chlorzoxazone-2100

Organism: Homo sapiens
Source: Harmonizome dataset CMAP Signatures of Differentially Expressed Genes for Small Molecules
Set type: small molecule perturbation
Association: gene-small molecule associations by differential expression of gene following small molecule perturbation
Measurement: gene expression by microarray

Increased expression (97):
- RAD23B (RAD23 nucleotide excision repair protein B)
- OSGIN2 (oxidative stress induced growth inhibitor family member 2)
- PRDM1 (PR/SET domain 1)
- RAB2A (RAB2A, member RAS oncogene family)
- FARP2 (FERM, ARH/RhoGEF and pleckstrin domain protein 2)
- TTC9 (tetratricopeptide repeat domain 9)
- HOXB5 (homeobox B5)
- HIRA (histone cell cycle regulator)
- BAX (BCL2 associated X, apoptosis regulator)
- PDLIM7 (PDZ and LIM domain 7)
- TMEM259 (transmembrane protein 259)
- TEDC2 (tubulin epsilon and delta complex 2)
- PBX1 (PBX homeobox 1)
- ALDH6A1 (aldehyde dehydrogenase 6 family member A1)
- CYP17A1 (cytochrome P450 family 17 subfamily A member 1)
- PDE4DIP (phosphodiesterase 4D interacting protein)
- NF1 (neurofibromin 1)
- NOL12 (nucleolar protein 12)
- PAX9 (paired box 9)
- OR1G1 (olfactory receptor family 1 subfamily G member 1)
- LRCH4 (leucine rich repeats and calponin homology domain containing 4)
- ATXN7 (ataxin 7)
- CSTF2T (cleavage stimulation factor subunit 2 tau variant)
- ZFHX3 (zinc finger homeobox 3)
- IL6ST (interleukin 6 cytokine family signal transducer)
- SPTLC2 (serine palmitoyltransferase long chain base subunit 2)
- GRK3 (G protein-coupled receptor kinase 3)
- CNTNAP2 (contactin associated protein 2)
- RPL23AP32 (ribosomal protein L23a pseudogene 32)
- TBX2 (T-box transcription factor 2)
- USP12 (ubiquitin specific peptidase 12)
- PHLDB1 (pleckstrin homology like domain family B member 1)
- IDH2 (isocitrate dehydrogenase (NADP(+)) 2)
- ELOVL5 (ELOVL fatty acid elongase 5)
- PRB1 (proline rich protein BstNI subfamily 1)
- H6PD (hexose-6-phosphate dehydrogenase/glucose 1-dehydrogenase)
- MED16 (mediator complex subunit 16)
- PDGFB (platelet derived growth factor subunit B)
- GAL3ST4 (galactose-3-O-sulfotransferase 4)
- POLH (DNA polymerase eta)
- ALDH4A1 (aldehyde dehydrogenase 4 family member A1)
- SEC63 (SEC63 protein translocation regulator)
- SERHL2 (serine hydrolase like 2)
- RGS4 (regulator of G protein signaling 4)
- BMP4 (bone morphogenetic protein 4)
- ACVR2B (activin A receptor type 2B)
- SLC7A7 (solute carrier family 7 member 7)
- FCF1 (FCF1 rRNA-processing protein)
- REN (renin)
- SOX12 (SRY-box transcription factor 12)
- EYA4 (EYA transcriptional coactivator and phosphatase 4)
- VPS35L (VPS35 endosomal protein sorting factor like)
- TNC (tenascin C)
- REST (RE1 silencing transcription factor)
- STXBP6 (syntaxin binding protein 6)
- TIAM1 (TIAM Rac1 associated GEF 1)
- RGS14 (regulator of G protein signaling 14)
- ALDOB (aldolase, fructose-bisphosphate B)
- STRA6 (signaling receptor and transporter of retinol STRA6)
- PIP5K1A (phosphatidylinositol-4-phosphate 5-kinase type 1 alpha)
- ACACB (acetyl-CoA carboxylase beta)
- GABBR2 (gamma-aminobutyric acid type B receptor subunit 2)
- PCDH9 (protocadherin 9)
- AP1S1 (adaptor related protein complex 1 subunit sigma 1)
- NR5A2 (nuclear receptor subfamily 5 group A member 2)
- SLC17A2 (solute carrier family 17 member 2)
- LPAR3 (lysophosphatidic acid receptor 3)
- TSPAN32 (tetraspanin 32)
- SMURF1 (SMAD specific E3 ubiquitin protein ligase 1)
- GABARAPL3 (GABA type A receptor associated protein like 3 (pseudogene))
- SYNE1 (spectrin repeat containing nuclear envelope protein 1)
- LINC00472 (long independently transcribed non-coding RNA 472)
- YIPF4 (Yip1 domain family member 4)
- TLE4 (TLE family member 4, transcriptional corepressor)
- ABCA1 (ATP binding cassette subfamily A member 1)
- CISH (cytokine inducible SH2 containing protein)
- IBA57 (iron-sulfur cluster assembly factor IBA57)
- GSTA3 (glutathione S-transferase alpha 3)
- CEACAM21 (CEA cell adhesion molecule 21)
- ZKSCAN3 (zinc finger with KRAB and SCAN domains 3)
- NUP160 (nucleoporin 160)
- PEX11A (peroxisomal biogenesis factor 11 alpha)
- AGPAT4 (1-acylglycerol-3-phosphate O-acyltransferase 4)
- ELOVL2 (ELOVL fatty acid elongase 2)
- RAB31 (RAB31, member RAS oncogene family)
- PEX26 (peroxisomal biogenesis factor 26)
- REL (REL proto-oncogene, NF-kB subunit)
- BAZ1B (bromodomain adjacent to zinc finger domain 1B)
- CD40 (CD40 molecule)
- LPP (LIM domain containing preferred translocation partner in lipoma)
- RRAD (RRAD, Ras related glycolysis inhibitor and calcium channel regulator)
- H2AC15 (H2A clustered histone 15)
- CDC25C (cell division cycle 25C)
- CD79A (CD79a molecule)
- ETV1 (ETS variant transcription factor 1)
- MEF2D (myocyte enhancer factor 2D)
- PDK3 (pyruvate dehydrogenase kinase 3)

Decreased expression (98):
- SYNPO (synaptopodin)
- ZBTB3 (zinc finger and BTB domain containing 3)
- TM7SF2 (transmembrane 7 superfamily member 2)
- SPEG (striated muscle enriched protein kinase)
- LZTR1 (leucine zipper like post translational regulator 1)
- XRCC1 (X-ray repair cross complementing 1)
- PLEKHF1 (pleckstrin homology and FYVE domain containing 1)
- PPP2R2D (protein phosphatase 2 regulatory subunit Bdelta)
- CORO1A (coronin 1A)
- NOD1 (nucleotide binding oligomerization domain containing 1)
- KCNJ12 (potassium inwardly rectifying channel subfamily J member 12)
- AKR1B10 (aldo-keto reductase family 1 member B10)
- SLC25A23 (solute carrier family 25 member 23)
- KDM7A (lysine demethylase 7A)
- PLEKHO2 (pleckstrin homology domain containing O2)
- PAFAH1B2 (platelet activating factor acetylhydrolase 1b catalytic subunit 2)
- XPC (XPC complex subunit, DNA damage recognition and repair factor)
- TRAPPC14 (trafficking protein particle complex subunit 14)
- ARHGEF16 (Rho guanine nucleotide exchange factor 16)
- GBF1 (golgi brefeldin A resistant guanine nucleotide exchange factor 1)
- FKBP10 (FKBP prolyl isomerase 10)
- USP8 (ubiquitin specific peptidase 8)
- PARM1 (prostate androgen-regulated mucin-like protein 1)
- GLCE (glucuronic acid epimerase)
- TSPYL2 (TSPY like 2)
- SETD6 (SET domain containing 6, protein lysine methyltransferase)
- NECTIN2 (nectin cell adhesion molecule 2)
- ESM1 (endothelial cell specific molecule 1)
- BAG4 (BAG cochaperone 4)
- C8ORF60
- MPI (mannose phosphate isomerase)
- NPY1R (neuropeptide Y receptor Y1)
- SPATA2L (spermatogenesis associated 2 like)
- TGFB3 (transforming growth factor beta 3)
- NDRG4 (NDRG family member 4)
- ZNF394 (zinc finger protein 394)
- VPS39 (VPS39 subunit of HOPS complex)
- USP18 (ubiquitin specific peptidase 18)
- CCL20 (C-C motif chemokine ligand 20)
- ULBP2 (UL16 binding protein 2)
- CFD (complement factor D)
- ANKRD13C-DT (ANKRD13C divergent transcript)
- ARHGEF28 (Rho guanine nucleotide exchange factor 28)
- SLC4A1AP (solute carrier family 4 member 1 adaptor protein)
- ME3 (malic enzyme 3)
- CTDP1 (CTD phosphatase 1)
- CCS (copper chaperone for superoxide dismutase)
- DGKD (diacylglycerol kinase delta)
- ACTR1B (actin related protein 1B)
- OLFML2A (olfactomedin like 2A)
- SGF29 (SAGA complex associated factor 29)
- KRI1 (KRI1 homolog)
- FIRRM (FIGNL1 interacting regulator of recombination and mitosis)
- PLCB3 (phospholipase C beta 3)
- ZBTB48 (zinc finger and BTB domain containing 48)
- CAMTA2 (calmodulin binding transcription activator 2)
- ZNF107 (zinc finger protein 107)
- SMPDL3B (sphingomyelin phosphodiesterase acid like 3B)
- POMT2 (protein O-mannosyltransferase 2)
- NHLRC2 (NHL repeat containing 2)
- THOP1 (thimet oligopeptidase 1)
- ANGPTL4 (angiopoietin like 4)
- FGGY (FGGY carbohydrate kinase domain containing)
- BCKDHA (branched chain keto acid dehydrogenase E1 subunit alpha)
- SMG9 (SMG9 nonsense mediated mRNA decay factor)
- ZBTB25 (zinc finger and BTB domain containing 25)
- SNHG3 (small nucleolar RNA host gene 3)
- IRF2 (interferon regulatory factor 2)
- PHGDH (phosphoglycerate dehydrogenase)
- PC (pyruvate carboxylase)
- RIN1 (Ras and Rab interactor 1)
- IRF2BP1 (interferon regulatory factor 2 binding protein 1)
- SLC8B1 (solute carrier family 8 member B1)
- PCYT2 (phosphate cytidylyltransferase 2, ethanolamine)
- SLC36A1 (solute carrier family 36 member 1)
- AAAS (aladin WD repeat nucleoporin)
- MVP (major vault protein)
- SMARCD2 (SWI/SNF related BAF chromatin remodeling complex subunit D2)
- TAF15 (TATA-box binding protein associated factor 15)
- KLHL36 (kelch like family member 36)
- YEATS2 (YEATS domain containing 2)
- PISD (phosphatidylserine decarboxylase)
- METTL25B (methyltransferase like 25B)
- ANKFY1 (ankyrin repeat and FYVE domain containing 1)
- ORAI3 (ORAI calcium release-activated calcium modulator 3)
- ANG (angiogenin)
- ZNF551 (zinc finger protein 551)
- FPGS (folylpolyglutamate synthase)
- GPATCH2 (G-patch domain containing 2)
- PIM2 (Pim-2 proto-oncogene, serine/threonine kinase)
- CPA4 (carboxypeptidase A4)
- PLEKHG6 (pleckstrin homology and RhoGEF domain containing G6)
- RNF31 (ring finger protein 31)
- RPAP2 (RNA polymerase II associated protein 2)
- SLC46A3 (solute carrier family 46 member 3)
- TMOD3 (tropomodulin 3)
- DNAJB2 (DnaJ heat shock protein family (Hsp40) member B2)
- LIG1 (DNA ligase 1)
